Organism: Homo sapiens
Source: Enrichr library LINCS L1000 Chem Pert
Set type: genes differentially expressed after treatment with a drug or compound
Resource: https://clue.io/

Up-regulated or higher (93):
- COX7A2 (cytochrome c oxidase subunit 7A2)
- RETREG2 (reticulophagy regulator family member 2)
- ID4 (inhibitor of DNA binding 4)
- ITGAE (integrin subunit alpha E)
- FRS2 (fibroblast growth factor receptor substrate 2)
- NR3C2 (nuclear receptor subfamily 3 group C member 2)
- NFIL3 (nuclear factor, interleukin 3 regulated)
- ELP4 (elongator acetyltransferase complex subunit 4)
- ACKR4 (atypical chemokine receptor 4)
- KHDRBS1 (KH RNA binding domain containing, signal transduction associated 1)
- ATXN2L (ataxin 2 like)
- GRM5 (glutamate metabotropic receptor 5)
- ARL4C (ARF like GTPase 4C)
- IGHM (immunoglobulin heavy constant mu)
- GAS1 (growth arrest specific 1)
- ITGA8 (integrin subunit alpha 8)
- EMCN (endomucin)
- SLC35B1 (solute carrier family 35 member B1)
- HHLA1 (HHLA1 neighbor of OC90)
- PVR (PVR cell adhesion molecule)
- ADCK2 (aarF domain containing kinase 2)
- CCR3 (C-C motif chemokine receptor 3)
- ATRAID (all-trans retinoic acid induced differentiation factor)
- ZNF512B (zinc finger protein 512B)
- CILP (cartilage intermediate layer protein)
- CCDC91 (coiled-coil domain containing 91)
- GAR1 (GAR1 ribonucleoprotein)
- GGCX (gamma-glutamyl carboxylase)
- ALDH4A1 (aldehyde dehydrogenase 4 family member A1)
- DDIT4 (DNA damage inducible transcript 4)
- COX7B (cytochrome c oxidase subunit 7B)
- TOR1A (torsin family 1 member A)
- DPYD (dihydropyrimidine dehydrogenase)
- ITGB5 (integrin subunit beta 5)
- ALMS1 (ALMS1 centrosome and basal body associated protein)
- APBA3 (amyloid beta precursor protein binding family A member 3)
- SGF29 (SAGA complex associated factor 29)
- ZSCAN2 (zinc finger and SCAN domain containing 2)
- GJB3 (gap junction protein beta 3)
- GYG2 (glycogenin 2)
- DAPK1 (death associated protein kinase 1)
- ARHGAP35 (Rho GTPase activating protein 35)
- GNL3L (G protein nucleolar 3 like)
- HDGFL3 (HDGF like 3)
- CCL22 (C-C motif chemokine ligand 22)
- CGA (glycoprotein hormones, alpha polypeptide)
- FYN (FYN proto-oncogene, Src family tyrosine kinase)
- CDC14B (cell division cycle 14B)
- ATXN1 (ataxin 1)
- CFLAR (CASP8 and FADD like apoptosis regulator)
- DYRK1B (dual specificity tyrosine phosphorylation regulated kinase 1B)
- RADX (RPA1 related single stranded DNA binding protein, X-linked)
- ETHE1 (ETHE1 persulfide dioxygenase)
- IL22RA1 (interleukin 22 receptor subunit alpha 1)
- HIC2 (HIC ZBTB transcriptional repressor 2)
- NR3C1 (nuclear receptor subfamily 3 group C member 1)
- DHX32 (DEAH-box helicase 32 (putative))
- BTD (biotinidase)
- CXCL2 (C-X-C motif chemokine ligand 2)
- ATP2A3 (ATPase sarcoplasmic/endoplasmic reticulum Ca2+ transporting 3)
- GM2A (ganglioside GM2 activator)
- GNAO1 (G protein subunit alpha o1)
- HSPG2 (heparan sulfate proteoglycan 2)
- DZIP1 (DAZ interacting zinc finger protein 1)
- ADD3 (adducin 3)
- INPP4B (inositol polyphosphate-4-phosphatase type II B)
- PRKACB (protein kinase cAMP-activated catalytic subunit beta)
- HAX1 (HCLS1 associated protein X-1)
- CAPN9 (calpain 9)
- PHC1 (polyhomeotic homolog 1)
- MIF (macrophage migration inhibitory factor)
- HBB (hemoglobin subunit beta)
- FEV (FEV transcription factor, ETS family member)
- TCF12 (transcription factor 12)
- WIPI1 (WD repeat domain, phosphoinositide interacting 1)
- COCH (cochlin)
- CMAS (cytidine monophosphate N-acetylneuraminic acid synthetase)
- HAT1 (histone acetyltransferase 1)
- ATP6V0A2 (ATPase H+ transporting V0 subunit a2)
- PVALB (parvalbumin)
- GUSBP11 (GUSB pseudogene 11)
- ENPP1 (ectonucleotide pyrophosphatase/phosphodiesterase 1)
- NALF2 (NALCN channel auxiliary factor 2)
- TGFB2 (transforming growth factor beta 2)
- ADCY9 (adenylate cyclase 9)
- DPT (dermatopontin)
- PROM1 (prominin 1)
- CLASP2 (cytoplasmic linker associated protein 2)
- PRKACA (protein kinase cAMP-activated catalytic subunit alpha)
- HS2ST1 (heparan sulfate 2-O-sulfotransferase 1)
- DOCK6 (dedicator of cytokinesis 6)
- AGER (advanced glycosylation end-product specific receptor)
- AIMP2 (aminoacyl tRNA synthetase complex interacting multifunctional protein 2)

Down-regulated or lower (78):
- AASS (aminoadipate-semialdehyde synthase)
- ABCF1 (ATP binding cassette subfamily F member 1)
- ADM (adrenomedullin)
- ANKRD12 (ankyrin repeat domain 12)
- APEH (acylaminoacyl-peptide hydrolase)
- ARHGAP25 (Rho GTPase activating protein 25)
- ARL4D (ARF like GTPase 4D)
- ARL6IP1 (ARL6 interacting reticulophagy regulator 1)
- ARPC2 (actin related protein 2/3 complex subunit 2)
- ATP6V1D (ATPase H+ transporting V1 subunit D)
- BNC2 (basonuclin zinc finger protein 2)
- BPHL (biphenyl hydrolase like)
- BSPRY (B-box and SPRY domain containing)
- CACNA1I (calcium voltage-gated channel subunit alpha1 I)
- CALM1 (calmodulin 1)
- CARMIL1 (capping protein regulator and myosin 1 linker 1)
- CASP3 (caspase 3)
- CD81 (CD81 molecule)
- CDC42 (cell division cycle 42)
- CDK1 (cyclin dependent kinase 1)
- CENPC (centromere protein C)
- CLN3 (CLN3 lysosomal/endosomal transmembrane protein, battenin)
- CRB1 (crumbs cell polarity complex component 1)
- CTRL (chymotrypsin like)
- DBH (dopamine beta-hydroxylase)
- DCAF6 (DDB1 and CUL4 associated factor 6)
- DICER1 (dicer 1, ribonuclease III)
- DLD (dihydrolipoamide dehydrogenase)
- DPF2 (double PHD fingers 2)
- DUS4L (dihydrouridine synthase 4 like)
- EBP (EBP cholestenol delta-isomerase)
- EDA (ectodysplasin A)
- EML3 (EMAP like 3)
- EP300 (EP300 lysine acetyltransferase)
- ERGIC3 (ERGIC and golgi 3)
- ETS1 (ETS proto-oncogene 1, transcription factor)
- FBXL12 (F-box and leucine rich repeat protein 12)
- FKBP4 (FKBP prolyl isomerase 4)
- GOSR1 (golgi SNAP receptor complex member 1)
- GRIN1 (glutamate ionotropic receptor NMDA type subunit 1)
- HFE (homeostatic iron regulator)
- HINT1 (histidine triad nucleotide binding protein 1)
- HIPK3 (homeodomain interacting protein kinase 3)
- ICAM3 (intercellular adhesion molecule 3)
- IFFO1 (intermediate filament family orphan 1)
- IGHM (immunoglobulin heavy constant mu)
- JADE2 (jade family PHD finger 2)
- JMJD6 (jumonji domain containing 6, arginine demethylase and lysine hydroxylase)
- JPT2 (Jupiter microtubule associated homolog 2)
- KCTD5 (potassium channel tetramerization domain containing 5)
- KIF14 (kinesin family member 14)
- KLHL21 (kelch like family member 21)
- L1CAM (L1 cell adhesion molecule)
- LOC440434
- LRRC15 (leucine rich repeat containing 15)
- NNT (nicotinamide nucleotide transhydrogenase)
- NOP16 (NOP16 nucleolar protein)
- NPRL3 (NPR3 like, GATOR1 complex subunit)
- PGRMC1 (progesterone receptor membrane component 1)
- PLSCR4 (phospholipid scramblase 4)
- PPAT (phosphoribosyl pyrophosphate amidotransferase)
- PSME2 (proteasome activator subunit 2)
- PTK2B (protein tyrosine kinase 2 beta)
- RACGAP1 (Rac GTPase activating protein 1)
- RFPL2 (ret finger protein like 2)
- RGS10 (regulator of G protein signaling 10)
- RXYLT1 (ribitol xylosyltransferase 1)
- SEC61A2 (SEC61 translocon subunit alpha 2)
- SH3BP5 (SH3 domain binding protein 5)
- SMNDC1 (survival motor neuron domain containing 1)
- SNHG20 (small nucleolar RNA host gene 20)
- STAT5B (signal transducer and activator of transcription 5B)
- STK39 (serine/threonine kinase 39)
- TCERG1 (transcription elongation regulator 1)
- TMCO1 (transmembrane and coiled-coil domains 1)
- USP14 (ubiquitin specific peptidase 14)
- ZBTB3 (zinc finger and BTB domain containing 3)
- ZNF586 (zinc finger protein 586)

Gene set: CPC015 HEPG2 6H-doxorubicin hydrochloride-10.0
